Organism: Homo sapiens
Source: CM4AI KOLF21J CRISPRi Gene Perturbation Atlas, Harmonizome

Up-regulated genes (263):
A1CF, ACSM5, ADAM12, ADAMTSL2, AGXT2, AKAP12, AKAP8L, AKR1D1, AKR7A3, AMHR2, ANGEL2, ANKRD31, ANKRD9, APBA1, APOF, ARHGAP20, ARHGEF15, ASB15, ASCL3, ASIC3, ATP1A1, ATP6AP2, ATRNL1, B3GNT4, B3GNT6,
BAHCC1, BLNK, BRINP3, BTLA, C11orf98, C17orf100, C1orf141, C1QTNF9B, C2orf78, C3AR1, C4orf46, C5orf46, CABCOCO1, CALR, CAPN6, CARD18, CBFA2T3, CCDC170, CCDC9B, CD68, CDSN, CES3, CFAP276, CFAP47, CHCT1,
CHTF8, CLEC18A, CLEC2A, CLEC4C, COL15A1, COL19A1, COLEC10, CPLANE2, CPN2, CRHBP, CSNK2A3, CTXND2, CWF19L1, CYP2C19, CYP2W1, CYP3A43, DEFB132, DNASE2B, DRICH1, DSG3, DUSP26, DYDC1, EDN3, EFCAB12, EPHX4,
ERICH6B, EVPLL, FAM107B, FAM3D, FCN3, FGF5, FOXJ3, FOXP3, GADL1, GBP4, GCLC, GCNT3, GCOM1, GIMAP4, GLUD2, GLYATL1B, GNMT, GOLGA6D, GPBAR1, GPRC6A, GTSF1, H3C13, H4C14, HAUS4, HGD,
HLX, HORMAD1, IHO1, IKZF3, IL12RB1, IL16, IRX2, ISL1, JAML, KCNS1, KCTD4, KIF14, KLF17, KLHDC1, KLK2, KPNA6, KY, LOC124906010, MADCAM1, MAMDC2, MAP3K7CL, MLIP, MRLN, MST1, MYF5,
MYH7B, MYLK2, MZB1, NANOS2, NARS2, NFIL3, NIBAN3, NKPD1, NPAS4, NPIPA8, NPTX1, NR2E1, NT5C1B, NTSR1, NTSR2, NUP54, NUSAP1, OPTC, OR2A1, OR2J3, OR52H1, OR5V1, OTOP2, PALMD, PARVG,
PAX6, PCDHA9, PCDHB13, PDE6C, PDGFC, PDZD9, PECAM1, PELP1, PF4V1, PGBDF, PIK3C3, PIK3R6, PITX1, PIWIL1, PLA1A, PLGLB2, PNLDC1, PNMA8B, POGLUT1, PRPSAP2, PRRG2, PRRT1, PTGER1, PTGER4, PTH,
RAD21L1, RAI2, RAMP3, RASGRF1, RBM25, RERGL, RGS22, ROPN1, ROPN1L, RSPH10B2, RSPH4A, SAMD11, SCGB1A1, SCNN1D, SCNN1G, SDK1, SERPINA12, SERPINB5, SFRP1, SGO1, SH3TC1, SIM2, SIX1, SKOR2, SLC14A2,
SLC17A8, SLC25A34, SLC26A6, SLC2A5, SLC39A12, SLC5A8, SLC6A3, SMCO3, SMIM31, SNAI2, SOST, SOSTDC1, SPATA31H1, SPMIP9, SPNS2, SPSB4, SSX3, STARD6, STYK1, SUPT20H, SUV39H1, SYTL4, TAS2R19, TAS2R50, TBX15,
TDRD6, TESC, TEX46, TGFBR3, TGM1, TLDC2, TMEM132C, TMEM45B, TMOD3, TMPRSS13, TMPRSS4, TMPRSS7, TMSB15C, TMUB1, TNFAIP2, TNS4, TOPAZ1, TRMU, TTLL1, TTR, UBE2L5, UBQLNL, VSX2, VWA7, WFDC13,
YAE1, YJU2B, ZACN, ZC3H12D, ZCCHC10, ZCCHC12, ZCCHC17, ZNF431, ZNF534, ZNF609, ZNF804B, ZNG1E, ZSWIM2

Silenced gene: ZNF766
